Set: Emergent Restricted Ig-Transmembrane Vsig GSE146314 1
Species: Homo sapiens
Database: Enrichr library RNAseq Automatic GEO Signatures Human
Study: GSE146314
Set type: genes differentially expressed between conditions of a GEO RNA-seq study

Up-regulated or higher (250):
RFC3, GLRX3, ANK1, HSPA4, PAQR4, DHX9, HMMR, EHBP1, CENPN, ASPM, EIF2S1, BUB1, NACC1, PSMD11, CCNA2, PLK4, INCENP, NCAPD3, KIF14, ASPH, RRM1, PSMD12, TUBA4A, ANLN, S100A2,
HSP90B1, NOP56, LAD1, CDC20, ENOPH1, CLDN2, GMNN, AURKA, DCBLD2, BLM, ELOC, SMC2, API5, HMGB1, GSPT1, TGFB1, CCDC88A, CENPF, CRYBG1, CSE1L, POLA1, SH3TC2, C12orf75, SKA3, TTK,
BZW1, ANXA2, NEDD1, CEACAM6, SYT13, TCN1, UTP15, FURIN, RP11-497H16.5, CKAP5, MCM3, ENO1, MGME1, G3BP1, UBE2N, HSPA14, ITGA6, RANGAP1, NUP155, NIF3L1, KIF20B, CENPE, FANCI, SPAG5, DDIAS,
GALNT14, NUDCD1, CDCA3, SGO2, VSIG1, PA2G4, TNC, SLK, PRKD3, BIRC5, CDKN3, NAA50, TUBA1C, CHCHD3, GINS2, RAD18, KIF23, DCTPP1, FEN1, ERLIN1, HSP90AA1, MSH2, ARMCX7P, PDLIM7, ANO1,
AMD1, TRMT10C, KRT20, KPNA2, SMC4, TUBA1B, ARHGAP11A, SSB, HNRNPAB, C6orf62, CDC45, UBE2S, NCAPG2, HEATR3, SYNCRIP, LYAR, CDCA5, ZBTB2, LRRC42, CEP55, BCLAF1, RANBP1, CTNNAL1, SNRPG, TPX2,
CEP295, KITLG, NUP37, ST3GAL1, ZWINT, COL17A1, KNSTRN, TOMM34, CCT5, HELLS, SWAP70, KNL1, UBE2T, MAOB, SPDL1, RFC5, CCT6A, NES, PGAM1, YWHAQ, NUP205, RP11-380G5.3, BRCA2, PLEK2, NDC1,
PTTG1, KPNA3, PPIL1, CCNF, PRRG4, STIP1, NUP107, PAICS, TUBB, TOMM40, UBE2C, PRC1, KIF11, ARMC10P1, CDC7, ZFP91, ZWILCH, MAK16, UACA, CIR1P2, ECT2, EEF1A2, FOXM1, NEMP1, KPNB1,
ECM1, PUS7, LDAH, HSPE1, SETX, TOP2A, SET, PAK1IP1, FKBP4, RPP25, CIP2A, TUBG1, BAZ1B, TOP6BL, THBS2, DTYMK, RACGAP1, CDC42, PRPS1, XRCC5, TUBB4B, GPSM2, FADD, BUB1B, SAMHD1,
ACTB, HAUS1, CENPO, NETO2, CENPV, ANXA5, XPO1, NGRN, DLGAP5, DNMT1, ERCC6L, RNF26, RAD54L, RIMBP3, MCM4, CCNB1, KIF20A, SAPCD2, MAD2L1, EIF5, MELK, NRSN2, SH3BGRL3, DEK, MCMBP,
NCAPG, POLQ, BORA, PCNA, CDC23, POLA2, CCNB2, MKI67, HAT1, SACK1D, CAPZA1, PNPT1, HSPE1P3, TMEM106C, TYMS, AHSA1, DEPDC1, ARHGAP42P4, TOPBP1, PALM2AKAP2, NUP93, NAA15, TRIP13, IPO11, MIS18BP1

Down-regulated or lower (250):
GTF2IRD2 TOP1MT MXD4 RPL13A IGBP1 KIAA0319L MSANTD3-TMEFF1 IFT172 EIF4EBP3 RP11-326A19.5 DCHS1 ABAT ERMP1 TPCN1 CDK10 PNKD SPINK4 PTPN14 PLA2G6 ABCC3 TMEM108 KIF13B RCN1P2 BMF TBC1D3B
C7 SGPL1 ARL16 AP1M2 COL27A1 SHISA4 MARCKSL1 SLC39A5 TMPRSS3 EFEMP2 IQCN ZBED1 SULT1A1 EIF3H PFKFB2 TRAK1 CAMK2D CFL1P5 RNF207 YIPF2 AKAP17BP RASL11A ACCS APBB3 VNN1
DYRK1B COMMD3-BMI1 CDH18 WASHC2C RAP1GAP BCAS3 LILRB5 JMJD7-PLA2G4B ABCA5 MASP1 LAMB1 TMEM39A ATXN1 ATRN AGBL5 GOLGA6L9 BCAS1 AJUBA ZDHHC8BP MIGA1 TMPRSS13 CCNB1IP1 RGR SOCS7 ERGIC3
TP53INP1 VPS13C HSF4 SIRT2 ZNF853 ERN1 NCOA7 RP11-313P13.4 MIA3 TEN1 MEIS2 ERMAP ITPR3 SEC24D KCNRG ZSWIM8 GOLGA2 CUL7 GUCY2EP HOATZ PPP1R3E GGT1 CBLB EEF2 TAPBPL
SLC25A42 HID1 MCF2L PAQR6 EIF4BP7 VMAC GLMP NPC2 YPEL3 ANPEP ABCC5 BORCS7 ACADSB RP11-927P21.5 FMN1 GLYCTK PCCA GSTK1 ZNF321P SNRPGP2 BTBD9 ATP5MC2 EIF4B AC112229.1 TMEM184A
CAVIN2 TMEM263 HLA-DMA FO538757.1 CAPN5 JRK QARS APOC1P1 WDTC1 CALCOCO1 FTL PYROXD2 PRKN TRAPPC6A TMEM120A FERMT3 SIDT2 HERC2P10 ZBED6 ARSL TULP3 EEF1A1 CSPG4P10 SLC23A3 SGSM3
EIF3L SLC18A1 CCDC62 VSIG2 HNRNPA1P7 IFT122 PIK3C2B TMEM150A FBXL20 TCTN2 PBLD ZNF74 ATOSA CACFD1 COBLL1 CUL9 ZNF841 SORBS1 SLC44A4 MAN2B2 DELE1 CYTH2 FRAS1 KRABD4 ATF6B
ZNF33B GSTA2 PLA2R1 COL16A1 PDZK1IP1 RP11-235E17.2 RTL10 RP11-618P17.4 AC141586.5 GSTA1 DNM2 DNASE2 MAP3K13 RP11-231P20.2 PLEKHH1 TMEM94 PBXIP1 KDM4A GUSBP9 ARHGEF28 ZNF548 ASS1 SMIM14 ALDH6A1 KIAA0513
LPIN3 LCN2 ACSF2 EPB41 EFCAB12 WBP1 SMG1P2 SH3YL1 SLC25A6 ATP6V1B1 AC241377.1 KDM7A MMP24 CDK3 ZNF581 MYO3B PRKCA PRSS22 MUC20 DENND11 PCDHGA4 PLK3 MAN2C1 TOMM7 MMP24OS
NGEF FTH1P23 CYB5R5 CLDN7 ZSCAN2 RP11-15K19.2 TNFRSF10D PRKAB1 DNASE1 VIPR1 SLC16A4 ARSD GRIN2C NECAB3 P2RY11 TKT NBEAL1 RNF144B DNAJB2 SAT1 ATP9A CPVL CTB-63M22.1 RASA4B TENM1
